Gene set: K562 SODIUM PHENYLBUTYRATE 10UM 24H
Species: Homo sapiens
Database: Enrichr library Sciplex Drug Perturbation Signatures 2025
Set type: genes differentially expressed after treatment with a drug or compound
Resource: https://jaspar.elixir.no/

Up-regulated or higher (499):
RPL35A ISG20L2 GALNT11 SSR2 CARM1 CLOCK PRRC2A RPL3 SMYD2 KCNH2 XRRA1 PGK1 ARL6IP6 PRKCB TMEM267 SLC25A42 STXBP5 SKA2 TXNDC12 EPB41 DEK ZC3H13 SCD VPS26A RELN
RPS29 SMG9 RPL19 KLHL8 ZNF385A HSP90B1 GATAD2A RTN4 ASH2L KLF6 SLC35B4 TLK1 SNRPD3 CENPX CYB5R5 KIF20B STRBP OSBPL6 NEK1 NDUFAF6 PCSK6 HCFC1 HBE1 FBXO11 ABCC4
SFTPA2 WNT5B AKAP8L EIF5 RPLP1 DHRS3 ARTN ZC3H3 RPL10A ZNF75A TMEM59 ESRRB RPS14 SMURF1 MTHFD1L TMX1 ZNF148 ESYT2 TMBIM6 LYPLA1 SAP130 NMNAT1 SLC39A11 LUC7L DDIT4
ACADVL UBR3 PTPRA LRIF1 ATP7B TMPO TMEM63A NRIP1 SREBF2 XRCC6 TXNRD1 PDXK KIF13A PHF19 ZNF652 AURKAIP1 PRR14L RAB11FIP1 FAM13A NEMF MDK IGF2BP3 ASCC3 KPNA3 ZNF138
HSPH1 POLR1D SESN1 PTPRJ HECTD1 ALDH1A2 ZMYND8 PRKDC HSPA4 UBE2D2 TLN1 NDUFS5 SYMPK GPHN CEP152 BCL2L1 NFATC2IP RBM25 BLVRB SP3 ACSL3 FTL KCTD20 PAIP1 FNBP1
RAB31 CCDC14 RAB10 CAP1 PDLIM7 COPG2 GABRG3 CELF2 KIF14 SMARCC1 PTTG1IP GAB2 SPATS2 DOCK9 NAA15 RFWD3 TXNIP SENP6 HSP90AB1 WWOX FBXO22 ASAP1 CMIP CD151 SELENOI
FRYL ST3GAL2 SMC4 TOP2A ZKSCAN1 SPPL2A EIF2S3 SCMH1 NCOA1 SIRAL2 UBN1 SLC5A6 SLC3A2 SNRNP200 LDHD CNKSR3 GPAT3 FEZ2 RAB6A ISYNA1 GLG1 TMEM41A CYREN RPL18A RPL34
PPP1R9B HEATR1 ZFC3H1 FRMD3 SKP1 CBX5 CGGBP1 ANAPC1 HPCAL1 BCLAF1 CDR2 NBAS COMMD1 UNK CDK6 PRKAR2A NAA40 RPS3 PHF20 RPL37 ELOVL7 ATG7 GOLPH3L CHCHD3 FANCC
LOC112694756 TSEN2 PPP1R8 CREBBP EDARADD SFMBT1 SPIDR HBG1 RPS8 BCAS3 BABAM2 MBOAT7 SRSF4 HDLBP NFIA CD47 KATNBL1 S100PBP OSBPL8 CDK5RAP2 SOS2 NCOA7 OGFOD1 MAP3K7 LDHA
MAML2 RMDN3 NAA25 COMT CRADD IQGAP2 FDPS DDOST UBE2Q2 MYO3B CD164 ATP11B SF3B3 HPS4 HBG2 PIAS1 SPIRE1 GOLM2 MGAT5 TUBA1B SLC7A5 CLYBL PPIB ZNF83 USP3
AFG2A FLNC IKBIP RARS1 EIF3B COG7 MARCHF8 CLASP1 DIAPH3 PDIA6 SPTA1 GUSB PLEC CUL5 LAPTM4B XKR3 ABCF2 CTSD GXYLT1 RUNX1 ASNS ANAPC16 ROCK1 BRI3BP GOSR1
BTF3L4 H2AC6 EGLN1 SPPL3 NAP1L1 IBTK RNF111 MTA3 CLIC1 YWHAG MKI67 HMGCS1 USP33 TAMM41 DCAF7 PHGDH UBTF MUSK ESYT1 PCNX4 MAPK14 AIG1 SLC25A37 TUBB NAP1L4
NACA RPL13A STON2 GBE1 RBL1 SENP1 CDH12 MAN1A1 SF3B2 AKAP1 ADIPOR2 CDKAL1 AARS1 MYO18A TRPS1 RPL32 GSTP1 UBE2E1 PHLPP1 PFN1 VAPA RAB33B LIMS1 DARS1 QSER1
CACYBP CDCP1 HIPK2 FARS2 GAS2 ATG13 CENPK TNRC18 TMEM245 DUT YWHAZ NUFIP2 TRAPPC9 NCAPG2 INSIG1 RBM33 BSG HACD2 AGPAT4 SPNS1 UBE2S LMBR1 SLC29A2 IQGAP1 JARID2
THRB NEK7 CHD7 DGKH NQO2 RNF19A TOMM40 ZDHHC14 ARHGEF12 RBM39 RPL15 FBXO46 ADARB1 TTC27 CCT2 NUP35 MYCBP2 KCNQ5 RPL11 MCM9 PMEPA1 NAMPT WT1 RPL29 GCN1
SLC16A1 CCT5 TRIM33 DYM MBOAT2 KIF13B MMS22L ARL8B CUL3 TBPL1 ZNF41 RPS5 SLC6A8 FN1 UIMC1 SON TPI1 HIF1A BCAT1 GSPT1 PHTF1 SPC25 RANBP9 LDLRAD3 HAT1
NCAPG METTL15 VTI1A NUP155 TNFAIP8 RBM19 TIMP1 ARID3A SCAF8 CALR CEP57 MAP4K3 TM7SF3 KRT18 AAK1 NSD2 MLLT10 NUP153 DCLRE1C RHD MYO1E UBXN2A ZNRF1 GFPT1 PABPC1
MSH3 CDK19 ISY1-RAB43 E2F3 ACTG1 HS3ST3A1 RERE UBC ARID1A RABGAP1L MAP4 CCNF VRK2 EZR EXOC2 KLHDC10 UQCRH CCDC88A PATL1 LNPEP RPL18 CD2AP RPS6KA5 KIF1B KMT2A
AFDN BST2 ATF6 RPS12 TTC3 FURIN LRP10 CPED1 SLC25A3 NUCB1 SCAMP2 ZNF800 SCAF11 USP34 BOD1L1 HIVEP1 CASP8AP2 AXIN1 MYO9B EIF3D PRDM9 RPS16 POLA1 TUSC3 VWDE
VHL SFMBT2 ZNF431 LIN54 NEB TEX15 HADHA STAT3 PRAME RPS2 SPG11 NUP88 PRRC2B DMPK EGFL7 RNF217 KMT2C FBXO7 SLC2A3 GINS1 TFPI CD320 AHNAK MTMR3

Down-regulated or lower (500):
UBE2L3, SNX8, EIF3I, TOGARAM1, AGO3, URB1, CSPP1, ADGRE2, ABCB10, BZW2, SRPK2, INPP4A, SLC35D4, GOLGA3, FAM171A1, ABL1, BCOR, PRPF40A, RHOA, LRRFIP1, DGCR2, EXT1, MTPN, TMEM50A, SMAD3,
DCTN2, LRP12, NFAT5, ROCK2, HEATR5B, INTS6L, CDK13, ZNF846, DOCK11, XPR1, GART, PABPC1L, RNF149, STK24, MED13, CASS4, LIMD1, C2CD3, COA1, PLCL1, RUSC2, CAPZA2, CD44, FUBP3, CHAF1A,
RANBP10, CENPF, ABCB7, ARMC8, RNF138, PDSS2, CD46, MKLN1, SETD5, SAMD4A, PSMD5, CERS6, ARL5A, EFCAB14, HNRNPU, ECE1, DDX56, NSRP1, CFH, SCAF4, MED15, DNAAF9, MEIS2, CSNK1A1, SAFB,
YWHAQ, MBD4, GNB1, WSB1, SEPTIN11, ADNP, EPS15, TACC3, ILRUN, USP24, SELENOF, JAK1, DOCK8, TET3, PSMD2, PARPBP, TBL1XR1, P4HA1, PHACTR4, FAM13B, TET1, ATP6V0A1, TAC4, PPA2, TTC17,
PRMT3, MICAL3, TBCE, ZFPM2, ANO10, TRAPPC10, CDYL, PDE8A, STK40, SLC25A25, SACK1A, NSMAF, ICMT, SLC38A10, OLA1, ATP13A3, ZNF207, POLR1A, RCL1, RAB5A, MAST2, TNPO2, MOB3B, POLE2, ELP4,
DBF4, RPRD2, PSMD14, ZNF124, CDC27, MBNL2, KHDRBS1, CDC42BPA, SIK2, TFDP2, SCN9A, TBCD, UBN2, PHYKPL, ASPH, TENM1, TAF8, KEL, AKAP9, STRN3, CHD9, MAP3K20, NR1H2, SLC30A5, TAOK3,
CEP290, MCM4, GTF2IRD1, HERC4, POM121, YY1AP1, FBXL5, ANKRD17, GALNT5, GRB2, UBXN7, TNRC6B, NSMCE2, SLC7A6, CEP83, AMBRA1, GNPDA1, ARID4B, GSK3B, ANK1, VPS13B, MBD5, TUG1, BRAF, NKTR,
TMEM167A, TOP1, EVL, PELI1, ADAMTSL4, PITPNA, SIL1, USP14, HELB, TNIK, LYRM4, MICU1, EIF2S2, NCOA3, NLRP1, PIP5K1B, MBNL1, GPBP1L1, DPP8, ZYG11B, FKBP14, PI4KB, NOL9, PRKRIP1, DHX9,
HSPA8, SEC24B, RPL7L1, ADAMTS14, ACTR6, GCC2, YJU2B, DIAPH1, ABCA3, BPTF, NDE1, NGLY1, TBC1D22A, CCND3, WDR47, TMCC1, EIF3A, INVS, RHOT1, RYBP, FGF13, AP3B1, MNAT1, SLC25A1, RREB1,
DYNC1LI2, ARID2, CLASP2, TNNT1, PRKCA, PAXBP1, FNBP4, ZNF260, TMOD1, ERBIN, GOLGA4, CEP350, COG5, MDN1, RSBN1L, TOR1AIP2, LEPROT, DCAF12, GIPR, ESRRA, PIK3CA, RRP15, COPA, WASF2, ZNF175,
API5, ARHGAP21, ARHGAP6, FBXL20, GFOD1, PUS7, ZNF562, LLGL2, SQSTM1, ST8SIA6, UBR2, UGGT2, MTCH2, ZBTB38, MICAL2, CLIP2, MAP3K5, RHCE, RABEPK, DYNC2I1, MAP4K4, ANKRD13C, GARRE1, TAF1, FBXW7,
NUCKS1, ASXL2, FASTKD1, PLOD1, MED13L, LDAH, CELF1, GAPVD1, TBC1D5, VPS13D, PROSER3, IPO9, BRIP1, RBFOX2, HSPD1, PLEKHA5, SLC25A17, USP6NL, HS2ST1, EMC3, THOC1, ECPAS, CALU, H2AZ2, LIN28B,
PKN2, FAF1, CSTF3, SSH2, MACROH2A1, DDB2, ZBTB35, RFX2, UBAP2, KDM5A, BCL2L13, WDR44, RFX3, HSP90AA1, KIF11, MVD, PEX14, PKM, ATP2C1, STX3, ATXN2, ZFYVE16, WDFY2, NFATC2, NNT,
FNDC3A, SUN1, ARID1B, AGPAT5, ZCCHC8, SENP5, UBE2V2, MOB1B, UBE4B, PAFAH1B1, KDM2A, CUX1, POFUT4, PCCA, RBBP8, FER, ZNF609, KIAA1958, DSTYK, IMMT, ABCF1, PRRC2C, KPNA1, UBE2K, ST6GAL1,
CTBP2, BMP2K, UBA6, SNAP29, NUP98, TOM1L2, SDC3, INTS2, INPP5B, ADGRV1, GPC5, MLH1, ZNF638, POTEF, PTK2, OGA, SIK3, ASPM, RBM12B, WIPF2, CARS1, SCAND3, NOL4L, TEX2, AFG3L2,
GPHRA, HP1BP3, ZNF655, USP47, POU6F2, TMEM131, ARID4A, RTN3, CCSER2, ATP11A, FTO, SNRNP70, DNMT3B, USP48, OTUD7B, ANK3, FBXO28, YES1, ACACA, BRAT1, PIP4K2A, RPSA, KIF21A, SEC24A, ZFAND3,
ZNF212, FBXO17, PTGES3, ZBTB11, AGPAT3, GALK2, PPP1R2, CHD4, TPT1, SAMD4B, NASP, BUB1, SCAF1, TRPM7, PLIN4, BAZ2B, CFAP161, DIP2B, SLC1A5, LRBA, MYO16, LRSAM1, H4C8, ABHD18, IMMP2L,
UBE3D, RHOBTB3, BBX, ATXN10, ARL15, ARFGEF1, CAMK2G, SBF2, PPIL2, HSPB1, YTHDC2, NAV1, GATAD2B, ZMYND11, KIF18B, SMIM14, PDCD6IP, TRAPPC8, WNK1, LUC7L3, DMXL2, RASSF3, TENT2, SLBP, UBA2,
KNL1, HECTD4, VTA1, TRPC1, CTNNBL1, TAF3, SUPT6H, ZNF785, SMYD3, DLG1, BIRC6, PARP1, PPP4R1, ARHGAP18, MACO1, ANXA7, MECP2, F2RL3, FAM168B, PDIA5, NUP160, PNN, TBC1D22B, AGAP1, SLC25A21,
PEBP1, NFE2L2, SF3A3, RMND1, NUP133, MSI2, GATA1, LRRC8B, DLGAP3, CCDC57, AFF1, VRK1, NBEAL1, NDUFAF2, USP32, TMEM165, SESN2, DDX52, AK1, CMTM4, CAB39, PITRM1, NUP214, ZNF445, SUSD1
